Set: doxorubicin mus musculus gpl8321 gse17115 chdir
Species: Mus musculus
Database: Enrichr library Drug Perturbations from GEO 2014
Study: GSE17115
Set type: genes differentially expressed after treatment with a drug or compound
Resource: http://www.ncbi.nlm.nih.gov/geo/

Up-regulated or higher (120):
- Pygm (muscle glycogen phosphorylase)
- Plau (plasminogen activator, urokinase)
- Dusp7 (dual specificity phosphatase 7)
- Calm3 (calmodulin 3)
- Lmnb2 (lamin B2)
- Klk1 (kallikrein 1)
- Ldlr (low density lipoprotein receptor)
- Acta1 (actin alpha 1, skeletal muscle)
- Sema3e (sema domain, immunoglobulin domain (Ig), short basic domain, secreted, (semaphorin) 3E)
- Ckmt2 (creatine kinase, mitochondrial 2)
- Bex1 (brain expressed X-linked 1)
- Myh1 (myosin, heavy polypeptide 1, skeletal muscle, adult)
- Idi1 (isopentenyl-diphosphate delta isomerase)
- Actb (actin, beta)
- Hbb-b2 (hemoglobin, beta adult minor chain)
- Etv5 (ets variant 5)
- Mmp13 (matrix metallopeptidase 13)
- Aldh1a1 (aldehyde dehydrogenase family 1, subfamily A1)
- Evc (EvC ciliary complex subunit 1)
- Rfc4 (replication factor C (activator 1) 4)
- Myl1 (myosin, light polypeptide 1)
- Zdhhc2 (zinc finger, DHHC domain containing 2)
- Gm19494 (predicted gene, 19494)
- Tnnt3 (troponin T3, skeletal, fast)
- Mxd3 (Max dimerization protein 3)
- Alyref (Aly/REF export factor)
- Metrn (meteorin, glial cell differentiation regulator)
- Myot (myotilin)
- Tcp1 (t-complex protein 1)
- Agtr2 (angiotensin II receptor, type 2)
- Txlnb (taxilin beta)
- Alas2 (aminolevulinic acid synthase 2, erythroid)
- Fdps (farnesyl diphosphate synthetase)
- Diaph3 (diaphanous related formin 3)
- Dmkn (dermokine)
- Sh3bgr (SH3-binding domain glutamic acid-rich protein)
- Trdn (triadin)
- Hmgcs1 (3-hydroxy-3-methylglutaryl-Coenzyme A synthase 1)
- Pkia (protein kinase inhibitor, alpha)
- Sinhcaf (SIN3-HDAC complex associated factor)
- Pf4 (platelet factor 4)
- Tuba8 (tubulin, alpha 8)
- Pdlim3 (PDZ and LIM domain 3)
- Lsm2 (LSM2 homolog, U6 small nuclear RNA and mRNA degradation associated)
- Alyref2 (Aly/REF export factor 2)
- Gm11583 (predicted gene 11583)
- Ier5l (immediate early response 5-like)
- Nt5dc2 (5'-nucleotidase domain containing 2)
- Rtn2 (reticulon 2 (Z-band associated protein))
- Actn3 (actinin alpha 3)
- Bnc1 (basonuclin zinc finger protein 1)
- Ccl12 (C-C motif chemokine ligand 12)
- Slc7a5 (solute carrier family 7 (cationic amino acid transporter, y+ system), member 5)
- Tfrc (transferrin receptor)
- Trib2 (tribbles pseudokinase 2)
- Hmgb1l (high mobility group box 1-like)
- Myom2 (myomesin 2)
- Tnni2 (troponin I, skeletal, fast 2)
- Gcat (glycine C-acetyltransferase (2-amino-3-ketobutyrate-coenzyme A ligase))
- Msmo1 (methylsterol monoxygenase 1)
- Map3k5 (mitogen-activated protein kinase kinase kinase 5)
- Arg1 (arginase, liver)
- Snca (synuclein, alpha)
- Chtf18 (CTF18, chromosome transmission fidelity factor 18)
- Pim3 (Pim3, proto-oncogene, serine/threonine kinase)
- Fdft1 (farnesyl diphosphate farnesyl transferase 1)
- Cyp51 (cytochrome P450, family 51)
- Gzmf (granzyme F)
- Itga3 (integrin alpha 3)
- Cyp39a1 (cytochrome P450, family 39, subfamily a, polypeptide 1)
- Slc40a1 (solute carrier family 40 (iron-regulated transporter), member 1)
- Tnnc2 (troponin C2, fast)
- Sqle (squalene epoxidase)
- Acat3 (acetyl-Coenzyme A acetyltransferase 3)
- Gzmg (granzyme G)
- Slc12a2 (solute carrier family 12, member 2)
- Gzme (granzyme E)
- Mtmr4 (myotubularin related protein 4)
- Sdc4 (syndecan 4)
- Gpt2 (glutamic pyruvate transaminase (alanine aminotransferase) 2)
- Tmod4 (tropomodulin 4)
- Pgam2 (phosphoglycerate mutase 2)
- Mylpf (myosin light chain, phosphorylatable, fast skeletal muscle)
- Ttn (titin)
- Ywhaz (tyrosine 3-monooxygenase/tryptophan 5-monooxygenase activation protein, zeta polypeptide)
- Cacna1s (calcium channel, voltage-dependent, L type, alpha 1S subunit)
- Arf6 (ARF GTPase 6)
- Fabp5 (fatty acid binding protein 5, epidermal)
- GM19831
- H19 (H19, imprinted maternally expressed transcript)
- Cox8b (cytochrome c oxidase subunit 8B)
- Stbd1 (starch binding domain 1)
- Casq1 (calsequestrin 1)
- Tcof1 (treacle ribosome biogenesis factor 1)
- Atp2a1 (ATPase, Ca++ transporting, cardiac muscle, fast twitch 1)
- Mtm1 (X-linked myotubular myopathy gene 1)
- Uhrf1 (ubiquitin-like, containing PHD and RING finger domains, 1)
- Slc16a3 (solute carrier family 16 (monocarboxylic acid transporters), member 3)
- Fads2 (fatty acid desaturase 2)
- Ckm (creatine kinase, muscle)
- Timm50 (translocase of inner mitochondrial membrane 50)
- Prokr1 (prokineticin receptor 1)
- Hbb-bs (hemoglobin, beta adult s chain)
- Atp1a2 (ATPase, Na+/K+ transporting, alpha 2 polypeptide)
- Rn18s (18S ribosomal RNA)
- Gzmd (granzyme D)
- Pvalb (parvalbumin)
- Hnrnpl (heterogeneous nuclear ribonucleoprotein L)
- Gm2710 (predicted gene 2710)
- Des (desmin)
- Tenm4 (teneurin transmembrane protein 4)
- Sln (sarcolipin)
- Myh4 (myosin, heavy polypeptide 4, skeletal muscle)
- Tmpo (thymopoietin)
- Dusp9 (dual specificity phosphatase 9)
- Etv4 (ets variant 4)
- Mcpt1 (mast cell protease 1)
- Id3 (inhibitor of DNA binding 3)
- Hmox1 (heme oxygenase 1)
- Hba-a2 (hemoglobin alpha, adult chain 2)

Down-regulated or lower (133):
- Abhd15 (abhydrolase domain containing 15)
- Abi3bp (ABI family member 3 binding protein)
- Acad11 (acyl-Coenzyme A dehydrogenase family, member 11)
- Adamts1 (ADAM metallopeptidase with thrombospondin type 1 motif 1)
- Angptl4 (angiopoietin-like 4)
- Angptl7 (angiopoietin-like 7)
- Anxa8 (annexin A8)
- Ap1s2 (adaptor-related protein complex 1, sigma 2 subunit)
- Aspn (asporin)
- Bbox1 (gamma-butyrobetaine hydroxylase 1)
- C1qb (complement component 1, q subcomponent, beta polypeptide)
- Cadm1 (cell adhesion molecule 1)
- Calhm5 (calcium homeostasis modulator family member 5)
- Ccl11 (C-C motif chemokine ligand 11)
- Ccng1 (cyclin G1)
- Cd28 (CD28 antigen)
- Cd300lf (CD300 molecule like family member F)
- Cd302 (CD302 antigen)
- Cd38 (CD38 antigen)
- Cd72 (CD72 antigen)
- Cd80 (CD80 antigen)
- Cd86 (CD86 antigen)
- Cdkn1a (cyclin dependent kinase inhibitor 1A)
- Cfb (complement factor B)
- Cfh (complement component factor h)
- Chga (chromogranin A)
- Chil3 (chitinase-like 3)
- Chil4 (chitinase-like 4)
- Clcf1 (cardiotrophin-like cytokine factor 1)
- Cpxm1 (carboxypeptidase X, M14 family member 1)
- Ctla2a (cytotoxic T lymphocyte-associated protein 2 alpha)
- Ctla2b (cytotoxic T lymphocyte-associated protein 2 beta)
- Cxcl13 (C-X-C motif chemokine ligand 13)
- Cxcl14 (C-X-C motif chemokine ligand 14)
- Cybb (cytochrome b-245, beta polypeptide)
- Cyp4f18 (cytochrome P450, family 4, subfamily f, polypeptide 18)
- Cyp7b1 (cytochrome P450, family 7, subfamily b, polypeptide 1)
- Daglb (diacylglycerol lipase, beta)
- Dglucy (D-glutamate cyclase)
- Dram2 (DNA-damage regulated autophagy modulator 2)
- Dusp1 (dual specificity phosphatase 1)
- E130114A11Rik (RIKEN cDNA E130114A11 gene)
- Efs (embryonal Fyn-associated substrate)
- Lbp (lipopolysaccharide binding protein)
- Enpp1 (ectonucleotide pyrophosphatase/phosphodiesterase 1)
- Exoc4 (exocyst complex component 4)
- Fcgr4 (Fc receptor, IgG, low affinity IV)
- Fgf7 (fibroblast growth factor 7)
- Fgl2 (fibrinogen-like protein 2)
- Fibin (fin bud initiation factor homolog (zebrafish))
- Fn1 (fibronectin 1)
- Galr2 (galanin receptor 2)
- Gbp8 (guanylate-binding protein 8)
- Gjb4 (gap junction protein, beta 4)
- Gldc (glycine decarboxylase)
- Glipr1 (GLI pathogenesis related 1)
- Gpm6b (glycoprotein m6b)
- Gpr31b (G protein-coupled receptor 31, D17Leh66b region)
- Gpr34 (G protein-coupled receptor 34)
- Gpr65 (G-protein coupled receptor 65)
- H2-Ab1 (histocompatibility 2, class II antigen A, beta 1)
- H2-Ea (histocompatibility 2, class II antigen E alpha)
- H2-T24 (histocompatibility 2, T region locus 24)
- Hal (histidine ammonia lyase)
- Hexb (hexosaminidase B)
- Hp (haptoglobin)
- Hsd11b1 (hydroxysteroid 11-beta dehydrogenase 1)
- Ifi209 (interferon activated gene 209)
- Igsf6 (immunoglobulin superfamily, member 6)
- Il11 (interleukin 11)
- Inhba (inhibin beta-A)
- Kera (keratocan)
- Klra2 (killer cell lectin-like receptor, subfamily A, member 2)
- Klrb1a (killer cell lectin-like receptor subfamily B member 1A)
- Laptm5 (lysosomal-associated protein transmembrane 5)
- Lcn2 (lipocalin 2)
- Ldlrad4 (low density lipoprotein receptor class A domain containing 4)
- Lifr (LIF receptor alpha)
- Lrg1 (leucine-rich alpha-2-glycoprotein 1)
- Ltc4s (leukotriene C4 synthase)
- Ly86 (lymphocyte antigen 86)
- Lyve1 (lymphatic vessel endothelial hyaluronan receptor 1)
- Masp1 (MBL associated serine protease 1)
- Mdm2 (MDM2 proto-oncogene)
- Medag (mesenteric estrogen dependent adipogenesis)
- Hgf (hepatocyte growth factor)
- Mfap5 (microfibrillar associated protein 5)
- Mgst1 (microsomal glutathione S-transferase 1)
- Ms4a6c (membrane-spanning 4-domains, subfamily A, member 6C)
- Ms4a8a (membrane-spanning 4-domains, subfamily A, member 8A)
- Mt1 (metallothionein 1)
- Mt2 (metallothionein 2)
- N4bp2l1 (NEDD4 binding protein 2-like 1)
- Ncf1 (neutrophil cytosolic factor 1)
- Ndrg4 (N-myc downstream regulated gene 4)
- Nr4a2 (nuclear receptor subfamily 4, group A, member 2)
- Ogn (osteoglycin)
- Omd (osteomodulin)
- P2ry14 (purinergic receptor P2Y, G-protein coupled, 14)
- Pirb (paired Ig-like receptor B)
- Pkib (protein kinase inhibitor beta, cAMP dependent, testis specific)
- Pla1a (phospholipase A1 member A)
- Pld4 (phospholipase D family member 4)
- Plvap (plasmalemma vesicle associated protein)
- Pmepa1 (prostate transmembrane protein, androgen induced 1)
- Prg4 (proteoglycan 4 (megakaryocyte stimulating factor, articular superficial zone protein))
- Ptgs2 (prostaglandin-endoperoxide synthase 2)
- Ptpn22 (protein tyrosine phosphatase, non-receptor type 22 (lymphoid))
- Rarres2 (retinoic acid receptor responder (tazarotene induced) 2)
- Rassf5 (Ras association (RalGDS/AF-6) domain family member 5)
- Rbm39 (RNA binding motif protein 39)
- Rgs2 (regulator of G-protein signaling 2)
- Saa3 (serum amyloid A 3)
- Serpina3g (serine (or cysteine) peptidase inhibitor, clade A, member 3G)
- Serpinb2 (serine (or cysteine) peptidase inhibitor, clade B, member 2)
- Serpine2 (serine (or cysteine) peptidase inhibitor, clade E, member 2)
- Serping1 (serine (or cysteine) peptidase inhibitor, clade G, member 1)
- Sfrp2 (secreted frizzled-related protein 2)
- Sod3 (superoxide dismutase 3, extracellular)
- Srpx2 (sushi-repeat-containing protein, X-linked 2)
- Stc1 (stanniocalcin 1)
- Taok3 (TAO kinase 3)
- Thbs1 (thrombospondin 1)
- Thbs2 (thrombospondin 2)
- Tlr2 (toll-like receptor 2)
- Trp53inp1 (transformation related protein 53 inducible nuclear protein 1)
- Trpt1 (tRNA phosphotransferase 1)
- Vcan (versican)
- Vegfd (vascular endothelial growth factor D)
- Vldlr (very low density lipoprotein receptor)
- Vsig4 (V-set and immunoglobulin domain containing 4)
- Zdhhc14 (zinc finger, DHHC domain containing 14)
- Zmat3 (zinc finger matrin type 3)
